18β-Glycyrrhetinic acid_SW 1088
Homo sapiens, Harmonizome dataset Tahoe Therapeutics Tahoe 100M Perturbation Atlas

18β-Glycyrrhetinic acid perturbation in SW 1088 cell line (Tahoe Therapeutics)

Set type: drug perturbation
Association: gene-drug perturbation associations by differential expression of gene following drug perturbation
Measurement: gene expression by RNA-seq

Increased expression (100):
IGFBP3, MT2A, PRSS23, FN1, PSD3, SERPINE1, CD44, TRIO, NRXN3, VIM, VEGFA, IGF2, IMMP2L, GBE1, IGFBP7, COL6A3, B2M, CDH13, TGFBI, LOX, MAP1B, EGFR, LRRFIP1, EFNA5, SERPINE2,
HLA-A, DST, RAD51B, HMGA2, NDRG1, ZBTB20, SEMA5A, HDAC9, PTPN14, DCBLD2, AKAP12, PRELID2, MYOF, GSE1, RPL26, KMT2C, VCL, ITGB3BP, GARS1, RPL11, WWOX, ANXA2, MAF, THBS1, ITGA3,
NKTR, LPP, RPS12, SRGAP1, FRMD4A, JPH2, BRAF, GLIS3, RPS19, TAGLN2, CBX3, SLC8A1, HSP90AA1, RBMS1, BTG1, RNF145, ANO6, UBXN4, CD55, PDE4D, ITGA2, IGFBP5, CDK6, LOXL2, TTC3,
RBMS3, ASPH, SYNPO, MACF1, GNAS, LGALS1, MBD5, ZNF644, PRKN, ZMYND8, MBNL1, IGF2BP3, CDH11, PHC2, PKM, MYH9, RPS6KA3, ZSWIM6, BBS9, NECTIN3, TPI1, SLC25A37, PDLIM5, KAZN, CA12

Decreased expression (100):
GAPDH, HSP90B1, HSPA5, UBC, SDC4, ANXA5, SPAG9, ZC3HAV1, GRB10, HOOK2, RAB1A, CXCL8, PDIA3, ARID4B, COL1A1, KANSL1, FNDC3B, POLR2A, HSP90AB1, CCNI, PDIA4, TPM4, PTMA, SOD2, COL1A2,
ERC2, JUN, B4GALT5, LONP2, SEC24D, IARS1, ZNF292, H3-3B, GLG1, LAMC1, COPB1, CALU, TPM2, WTAP, WAC, ARL6IP1, ADM, SAR1A, SEC31A, GNAQ, SLC2A3, GPCPD1, VDAC1, GOLGA4, PABPC1,
HNRNPK, OGA, RSAD2, NAMPT, S100A10, HSPA9, TFG, FLNB, STAT3, UBE2H, TXNIP, TMEM41B, CDK7, IL6ST, PRRC1, STK17A, CANX, STC1, PTPRJ, SKP1, ELF2, ANKRD11, YWHAZ, COL6A1, AHNAK,
IFRD1, ZNF207, MTPN, ABI1, G2E3, FNBP4, ARPC2, TBC1D23, RTN4, ERLEC1, ARHGAP10, CRLS1, HS2ST1, CUL4B, ACVR1, STAU1, TIMP3, SRPK2, PAPSS2, HMGB2, HBP1, RBM39, PNPLA8, ITM2B, IQGAP1
